Set: Cytarabine-23 mg/kg in Saline-Rat-Bone marrow-1d
Species: Rattus norvegicus
Database: Enrichr library DrugMatrix
Set type: genes differentially expressed in rat or human cells and tissues after a compound
Resource: https://ntp.niehs.nih.gov/drugmatrix/

Up-regulated or higher (281):
Acsl4, Actl6a, Acyp1, Adam15, Alox15, Alox5ap, Anapc5, Anxa1, Ap1s2, Araf, Arap1, Arf4, Arf5, Arhgdib, Arhgef3, Arl5c, Arrb2, Arrdc1, Atp5f1d, Atp6ap2, Atp6v0b, Atp6v1a, Babam2, Banf1, Bnip3l,
Brd2, Bri3, Bsg, Btf3, Btg2, Bzw1, Ca2, Cavin2, Cbln2, Ccdc12, Ccl6, Ccng1, Cd36, Cd37, Cd74, Cdipt, Cdk1, Cdr2, Cenpt, Cfl1, Chst12, Cib1, Cisd1, Clcn1, Col10a1,
Col1a1, Col2a1, Col9a2, Comp, Cops4, Cops9, Cotl1, Cox14, Cpne3, Cwc25, Cxcl12, Cxxc5, Cyb561a3, Cyb5a, Dennd4b, Dennd5a, Dgat2, Dhrs11, Diaph1, Dnajc15, Dnpep, Dohh, Dram2, Dusp11, Dusp7,
Eif4a1, Eif4e2, Entpd4, Fam76a, Fam98a, Fcnb, Fgl2, Fkbp1a, Flna, Fn3k, Fth1, Fxr2, Gadd45a, Gars1, Gbe1, Glod5, Gnb1, Golga7, Gpc1, Gpsm3, Gpx3, Gstp1, Gypc, Hand1, Hapln1,
Hmga2, Hmox1, Hopx, Hp, Hrg, Hspa8, Hspe1, Ibsp, Id1, Igfbp5, Il1b, Irf9, Isg20l1, Kel, Kgd4, Klf4, Pnp, Kmt2b, Kmt5c, Lamtor1, Larp7, Ldha, Ldhal1, Lilrb4, LOC120102456,
LOC366772, LOC685548, Lsp1, Luc7l2, Macroh2a1, Map3k12, Mdc1, Med1, Mgat3, Mgst1, Micos10, Mknk1, Mon1b, Mrpl17, Mrpl28, Mrps5, Mrps7, Msrb1, Myadm, Myo1g, Myo9b, Nap1l4, Ndufa5, Nlgn2, Nme1,
Nme2, Npc2, Npy, Npy4r, Nsmaf, Nxt1, Odc1, Ola1, Osbpl9, Ostf1, P2rx1, P4hb, Pabir1, Pacsin2, Pan3, Papss1, Parl, Pcolce, Pcsk6, Pdlim1, Pfdn1, Phospho2, Pilrb2l2, Pitpnb, Pitpnm1,
Pklr, Pld2, Polr2g, Polr2i, Popdc2, Ppa1, Ppp1r18, Prc1, Prex1, Prkd2, Prph, Psma4, Psma5, Psmb9, Psmc2, Psmd3, Psme1, Psme2, Psme4, Pth2r, Ptpa, Ptpn6, Pts, Pum3, Pycard,
Rab11a, Rab24, Rab29, Rai14, Rbis, Rbpms, Rbpms2, RGD1563521, Rheb, Rhog, Rnasek, Rnaset2, Rpl12, Rps15, Rps19, Rps20, Rps6, S100a4, Samd9, Septin5, Serf2, Sert1, Sft2d1, Shmt2, Skap2,
Slc35b4, Slc7a1, Slc7a9, Smad5, Smap2, Smco4, Sms, Sod2, Sparc, Spats2, Srd5a3, Srm, Ssna1, Stap1, Sub1, Syk, Tagln2, Taldo1, Tatdn2, Tes, Tfrc, Thada, Tk1, Tle5, Tmed10,
Tmed7, Tmem14c, Tmem176a, Tmem256, Tmem50a, Tnfsf13, Tomm22, Tpm4, Trap1, Trappc2, Trappc2l, Triobp, Tsc22d1, Tsc22d2, Tsc22d4, Tubb4b, Txn1, Tyrobp, Ubald1, Ube2v2, Ubl3, Unc119, Urod, Usp38, Vps25,
Vps29, Wdr1, Xab2, Ypel3, Zc3hc1, Zfand2b

Down-regulated or lower (319):
Syvn1, Rnpep, Rpl13a, Ppp1cb, Axin1, Atp5mf, Prdx1, Slc7a7, Mapre1, Ap2m1, Ncaph2, Serp1, Gspt1, Acp5, Sltm, Nsmce2, Khk, Ewsr1, Prpf38b, Rfc1, Dnajc9, Rpl6, Zfp36l2, Prpf38a, Mrpl41,
Lig1, Hmgn1, Net1, Prr14l, Ran, Akr1a1, Rere, Acly, Pcna, Rbm3, Mcm5, RBMXRT, Clta, Dpp4, Wbp2, Zc3h15-ps3, Supt16h, C1qbp, Son, Snrpb, Nudt4, Prr14, Calm2, Eif2s1, Etfb,
Uqcrh, Rps11, Tfdp1, Hmgb1, Psma2, Fam120a, Mrps35, Mmp14, Asic3, Synj1, Churc1, Rpl32, Rnps1, Ifit1, Plcl2, Npm1, Rnf10, Emc3, Apeh, Nnt, Cdc42, Srsf5, Uso1, Lrpprc, Nap1l1,
Ppp2ca, Bckdk, Zmat2, Gclc, Slc16a1, Rpsa, Tpt1, Hprt1, Tacr1, Limd2, Nudc, Hdgfl2, Rraga, Snw1, Cox5a, Ncbp1, Rsad2, Mpst, Wdr83os, Rab6a, Sod1, Ube2b, Lyz2, Thrap3, Dut,
Vps51, Cnp, Rps3a, Ccni, Tmcc2, Alad, Rack1, Dapk1, Cd48, Mcm4, Usp7, Stau1, Larp4b, Guk1, Rfc2, Stmn1, Zfp36l1, Cnppd1, Abtb1, Cdc25b, Cbfb, Rmnd5a, Nup210, Cic, Mki67,
Spag9, Arhgap11a, Anp32e, Myh9, Atp5mc3, Rnf130, Tardbp, Hnrnpm, Fech, Sike1, Blk, Akt2, Mkrn1, Ncapd2, Nmnat3, Kmt2c, Dalrd3, Anapc15, Hnrnpk, Cdh1, Prg2, Wbp11, Tcp11l2, Atp5f1c, Hirip3,
Pcbp1, Mybl2, Eef1e1, Prelid1, Ndufb7, Pkib, Lig4, Slc25a3, Trrap, Cdc45, Cdkn2c, H2ax, Lcn2, Fbxo9, Morc3, Trak2, Cdk11bl1, Nop53, Srsf11, Mpp1, Psmc1, Orc6, Atp6v1c1, Rpia, Carhsp1,
Bst1, Lsm8, Ucp2, Calm3, Nop10, Rpl35a, Stx4, Cirsr, Sdcbp, Rpl29, Rps10, Acta2, Kifc1, Cma1, Haus4, Bpgm, Irak1, Atp5mc1, Zfx, Zfyve21, Ctsh, Gabpb1, Cdip1, Lcp1, Rpl10a,
Cdkn3, Ciao2a, Rrm1, Cnot8, Stmp1, Cks2, Babam1, Xpo1, Rpl23, Lsm14a, Dek, Furin, Amfr, Ppp1ca, Pgam1, C17h6orf62-ps1, Rpl21, Hnrnpa1, Pecr, Rpl10, Srgn, Uqcrc2, Hk1, Tprg1l, Exosc4,
Ranbp9, Sdhb, Atp2b1, Rps17, Atp5f1a, Ndufb8, Sag, Trim28, Ndufaf3, Slc3a2, Bcas2, Creg1, Stk38, Cdca4, Jup, Hspa5, Minpp1, Ggh, Rfc3, Tmem223, Idi1, Snrpel1, Tbca, Tuba1b, Stard7,
Arhgap45, Cltc, Psmb4, Cd53, S100a9, Ctbp1, Puf60, Slc38a2, Zfp638, Rsrc2, Anapc11, Atp1b3, Prr13, Mrpl18, Rbm39, Fkbp5, Hnrnpf, Psmd2, Septin2, Rps5, Fcna, Phf2, Fem1b, Tubb5, Cpsf4,
Fen1, Bloc1s2, Fam117a, Rps7-ps20, RT1-DMa, Rps8, Sh2b1, Tacc3, RGD1564906, Dstn, Ctse, Ccr5, Slpi, Xpo7, Cdv3l1, Tlnrd1, Hipk1, Nup153, Smc1a, Eif5, Brd7, Zfand6, Abcb10, Copz1, C1qb,
Cnot10, Ywhae, Rexo2, Ybx1, Lamp1, Gabarap, Pitpna, Hmgb2, Coxfa4l3, Alas2, Vim, Ybx3, Hmbs, LOC312678, Rb1, Cmpk1, H2az2, Eef1g, Memo1
